Organism: Homo sapiens
Source: Enrichr library LINCS L1000 Chem Pert
Set type: genes differentially expressed after treatment with a drug or compound
Resource: https://clue.io/

Up-regulated or higher (17):
- AGR2 (anterior gradient 2, protein disulphide isomerase family member)
- AKR1C1 (aldo-keto reductase family 1 member C1)
- ALDOC (aldolase, fructose-bisphosphate C)
- ASS1 (argininosuccinate synthase 1)
- CES1 (carboxylesterase 1)
- COLEC12 (collectin subfamily member 12)
- FADS1 (fatty acid desaturase 1)
- GPX2 (glutathione peroxidase 2)
- INSIG1 (insulin induced gene 1)
- IRS2 (insulin receptor substrate 2)
- MFAP5 (microfibril associated protein 5)
- MMD (monocyte to macrophage differentiation associated)
- PTGS2 (prostaglandin-endoperoxide synthase 2)
- QPRT (quinolinate phosphoribosyltransferase)
- SORL1 (sortilin related receptor 1)
- TSPAN13 (tetraspanin 13)
- UGDH (UDP-glucose 6-dehydrogenase)

Down-regulated or lower (22):
ARHGAP29 CCL2 CCN2 CCNE2 COL3A1 CRIP1 CST6 CTNNAL1 EFEMP1 EMP1 EPHB2 FOSL1 ID2 KRT7 LOXL2 LRRC17 MT1E PCSK1 S100A7 SERPINE1 SPARCL1 TM4SF1

Gene set: LJP009 A549 24H-dasatinib-10
